Gene list: CPC006 NCIH1694 6H-hdac6 inhibitor isox-10.0
Species: Homo sapiens
Database: Enrichr library LINCS L1000 Chem Pert
Set type: genes differentially expressed after treatment with a drug or compound
Resource: https://clue.io/

Up-regulated or higher (83):
AIPL1, AKAP13, AKR1C2, ANGEL2, ANKRD36BP2, ANXA11, APAF1, APMAP, ARHGAP33, ARTN, ASAH1, ASMT, ATAD2, ATXN10, BAX, BHMT2, BMP8B, BUB1, C11orf71, C2orf72, C6orf62, C9orf40, CCDC22, CCKBR, CCNA1,
CDC14B, CDK10, CMA1, CPNE6, CPOX, CREB3L1, CTRB2, CUL4A, CUL4B, DR1, ECEL1, ELK1, ENPP1, FAM234B, FTSJ1, GADD45A, GFAP, GGPS1, GHR, GLP2R, GNL3L, GPRASP3, GRK5, GSTM1, GTF2H3,
HFE, HLA-DRA, HSPH1, HTR5A, KCNK5, KRTAP9-9, LILRB3, LOX, MELK, MIS18A, MTMR7, MYNN, NFE2L1, NSUN6, NUP153, NUP62, OLFML2B, OSGIN1, PDGFRL, PHKB, PRKCI, PTPRC, SASH3, TCP10L3, TMEM106C,
TMEM230, TNFRSF25, VCAM1, ZNF783, ZNF79, ZNF91, ZNHIT2, ZNHIT6

Down-regulated or lower (98):
- ABAT (4-aminobutyrate aminotransferase)
- ACTR2 (actin related protein 2)
- ADCK2 (aarF domain containing kinase 2)
- ALX3 (ALX homeobox 3)
- ANKRD2 (ankyrin repeat domain 2)
- ANO10 (anoctamin 10)
- ARHGAP25 (Rho GTPase activating protein 25)
- ARL3 (ARF like GTPase 3)
- ARL4C (ARF like GTPase 4C)
- ASPH (aspartate beta-hydroxylase)
- ATP9A (ATPase phospholipid transporting 9A)
- ATXN1 (ataxin 1)
- BLMH (bleomycin hydrolase)
- BMP1 (bone morphogenetic protein 1)
- BRD3OS (BRD3 opposite strand)
- CACNA1A (calcium voltage-gated channel subunit alpha1 A)
- CALB2 (calbindin 2)
- CAMP (cathelicidin antimicrobial peptide)
- CAPN1 (calpain 1)
- CASKIN2 (CASK interacting protein 2)
- CCNC (cyclin C)
- CD24 (CD24 molecule)
- CDC14A (cell division cycle 14A)
- CDC14B (cell division cycle 14B)
- CDCP1 (CUB domain containing protein 1)
- CDK16 (cyclin dependent kinase 16)
- CDK7 (cyclin dependent kinase 7)
- CHAT (choline O-acetyltransferase)
- CNOT4 (CCR4-NOT transcription complex subunit 4)
- CTNND1 (catenin delta 1)
- CTSL (cathepsin L)
- CYP2A7P1 (cytochrome P450 family 2 subfamily A member 7 pseudogene 1)
- DAXX (death domain associated protein)
- DDX18 (DEAD-box helicase 18)
- DDX27 (DEAD-box helicase 27)
- EFNA4 (ephrin A4)
- EIF2AK1 (eukaryotic translation initiation factor 2 alpha kinase 1)
- EIF4A1 (eukaryotic translation initiation factor 4A1)
- EIF4EBP1 (eukaryotic translation initiation factor 4E binding protein 1)
- EPRS1 (glutamyl-prolyl-tRNA synthetase 1)
- ERAP2 (endoplasmic reticulum aminopeptidase 2)
- FBLN1 (fibulin 1)
- FBXL5 (F-box and leucine rich repeat protein 5)
- FGFR2 (fibroblast growth factor receptor 2)
- FLJ42627 (uncharacterized LOC645644)
- FOXG1 (forkhead box G1)
- GALE (UDP-galactose-4-epimerase)
- GIMAP5 (GTPase, IMAP family member 5)
- GLRA2 (glycine receptor alpha 2)
- GRB10 (growth factor receptor bound protein 10)
- H1-1 (H1.1 linker histone, cluster member)
- H3C11 (H3 clustered histone 11)
- HNRNPH2 (heterogeneous nuclear ribonucleoprotein H2)
- HNRNPL (heterogeneous nuclear ribonucleoprotein L)
- HOXA10 (homeobox A10)
- HOXB8 (homeobox B8)
- HRH1 (histamine receptor H1)
- HSPG2 (heparan sulfate proteoglycan 2)
- IARS2 (isoleucyl-tRNA synthetase 2, mitochondrial)
- IFNA14 (interferon alpha 14)
- IFT81 (intraflagellar transport 81)
- IGF2BP2 (insulin like growth factor 2 mRNA binding protein 2)
- IKBKE (inhibitor of nuclear factor kappa B kinase subunit epsilon)
- ILK (integrin linked kinase)
- IPO7 (importin 7)
- JADE2 (jade family PHD finger 2)
- JMJD6 (jumonji domain containing 6, arginine demethylase and lysine hydroxylase)
- KAT6A (lysine acetyltransferase 6A)
- KAT8 (lysine acetyltransferase 8)
- KCNA6 (potassium voltage-gated channel subfamily A member 6)
- KIAA0509
- LRP10 (LDL receptor related protein 10)
- MLEC (malectin)
- MMP2 (matrix metallopeptidase 2)
- MOG (myelin oligodendrocyte glycoprotein)
- MYO10 (myosin X)
- NAP1L1 (nucleosome assembly protein 1 like 1)
- NOX1 (NADPH oxidase 1)
- NPAS2 (neuronal PAS domain protein 2)
- NPHP4 (nephrocystin 4)
- OR10J1 (olfactory receptor family 10 subfamily J member 1)
- P2RY13 (purinergic receptor P2Y13)
- PGM1 (phosphoglucomutase 1)
- PPP2R5B (protein phosphatase 2 regulatory subunit B'beta)
- PPP2R5D (protein phosphatase 2 regulatory subunit B'delta)
- PRKACA (protein kinase cAMP-activated catalytic subunit alpha)
- QKI (QKI, KH domain containing RNA binding)
- RFX5 (regulatory factor X5)
- RRP8 (ribosomal RNA processing 8)
- SLF2 (SMC5/6 complex localization factor 2)
- SPEN (spen family transcriptional repressor)
- SYTL2 (synaptotagmin like 2)
- TAF6 (TATA-box binding protein associated factor 6)
- TCF12 (transcription factor 12)
- TP53BP1 (tumor protein p53 binding protein 1)
- TRPM3 (transient receptor potential cation channel subfamily M member 3)
- TSPAN4 (tetraspanin 4)
- UBE2L6 (ubiquitin conjugating enzyme E2 L6)
